CRCGN015_MCF10A_48H:F15
Homo sapiens, Harmonizome dataset Carcinogenome Chemical Perturbation Carcinogenicity Signatures

benzoic acid, sodium 11.27 um perturbation at 48 h in MCF10A (Carcinogenome)

Set type: small molecule perturbation
Association: gene-small molecule perturbation associations by differential expression of gene following small molecule perturbation
Measurement: gene expression by L1000 assay

Increased expression (19):
SUV39H1, SLC37A4, GRWD1, STK25, NR3C1, FPGS, RRS1, FBXL12, NDUFS5, HJURP, TMEM38B, DPM2, SAP30L, SMIM40, PCM1, MAPKAPK2, SLC2A4RG, SNAP25, MEF2C

Decreased expression (24):
NRIP1, S100A8, ANXA3, ABI1, YME1L1, CD58, PSMD10, RIN2, GABARAPL2, IDH1, TERT, WDR37, STAM, CCNB1, ITGB1, ZNF248, EFHC1, KRT14, TMEM123, KRT4, EDEM1, DDIT4, SGK1, NUPR1
